MAP3K4 knockdown 96h HT29
Homo sapiens, Enrichr library L1000 Kinase and GPCR Perturbations

Set type: genes differentially expressed after knockdown, knockout, mutation or overexpression of the named gene
Resource: https://clue.io/

Up-regulated or higher (300):
ACOXL, ACVR1B, ADAM2, ADAMTS20, ADCY10, ADGB, ADRA1A, ADRB1, AFF3, AGAP2, AGBL3, AKAP4, ALMS1, ALPI, AMELX, ANGEL2, ANKMY1, ANKRD36BP2, ANKRD53, AP4E1, ARHGAP1, ARSD, ASCL2, ATF5, ATXN3,
AVPR1A, AVPR2, BEGAIN, BPESC1, BRDT, BRSK2, BTC, BTN3A1, C13ORF41, C5AR2, CABP1, CACFD1, CATR1, CCDC121, CCDC181, CCT8L2, CDK5R2, CDX2, CDY1, CFAP410, CFAP68, CLCN6, CLCN7, CNGB1, CRACDL,
CT62, CTAGE11P, CXCL2, DCAF13, DDX4, DELEC1, DGCR6L, DKFZP547G183, DNAI1, DNPEP, DOCK6, DVL2, EAPP, EDA, EDDM3A, EIF4A2, ELAC2, ENTPD2, EPO, ERC2-IT1, ERGIC3, EXOSC1, FAABTP, FABP2, FAM13C,
FBXO4, FGF22, FLJ11292, FLJ13224, FOXD3, FOXL1, FSCN2, GARNL3, GCM1, GCM2, GIPR, GLP1R, GLRA1, GNPDA1, GNRH1, GP5, GP6, GPR135, GPR68, GPR85, GRTP1, GSC2, GUCY2F, H2AC15, H4C6,
H4C7, HBP1, HCRTR1, HEATR6, HEXA-AS1, HIF1AN, HNF4G, HNRNPA3P1, IDUA, IFNA8, IFT140, IGH, IGSF9B, JAK3, KCNJ13, KCNK15, KIF24, KLF17P1, KLHL21, KNL1, KRT19P2, KRT3, LAMA1, LCOR, LFNG,
LGALS4, LINC02249, LOC100127886, LOC100130354, LOC100134713, LOC100287483, LOC100294145, LOC100505960, LOC1720, LOC257152, LOC646934, LOC729164, LRRN2, LSS, LYRM9, MAGEB3, MAGEB4, MAGIX, MAU2, MCF2L2, MGAT3, MLLT1, MORC1, MPPED1, MROH9,
MTMR8, MTRF1L, MYO7B, NAGLU, NDUFAF5, NENF, NEU2, NEUROG3, NFRKB, NIN, NOL10, NOP14-AS1, NPHP1, NPY4R, NRDE2, OR10H1, OR11A1, OR2H2, OR3A2, P2RX3, PAPOLB, PCDH11X, PCDH11Y, PCDHA2, PCDHGA11,
PCYT1B, PDIA2, PDX1, PGK2, PKD2L2, PLA2R1, PLCH1, PODXL2, POFUT2, POU3F4, PPIA, PPP4R4, PPY2P, PRMT2, PRSS23, PSD, PTH, PVT1, PYGO1, RAB9BP1, RAD21L1, RAP1GAP, RARS2, RAVER2, RBM17,
RECQL5, REPS1, RERE, RFPL1, RNF32, RPL35A, RPL39L, RPL7, RPL9, RPS13, RPS19, RPS20, RPS2P45, RPS4X, RRAGC, RXFP3, RYK, S1PR2, SAA3P, SBSPON, SCN11A, SEMA3D, SGSM2, SHCBP1L, SHH,
SIGLEC8, SIRT5, SLC16A8, SLC18A3, SLC25A31, SLC25A42, SLC2A4, SLC9A2, SLIT1, SLIT3, SNX29P2, SOX1, SOX12, SP3P, SPATA1, SPATA31C2, SPEF1, SPG21, SPICE1, SPIDR, SPO11, SSX5, STAMBPL1, STMN3, SYCE1L,
TAAR3P, TBR1, TBX1, TEX12, THAP9, THPO, TIGD6, TLE6, TMEM53, TMEM94, TMPRSS5, TNFAIP3, TNXB, TP53AIP1, TPT1, TRGV5, TRMT44, TRPC7, TRPM1, TSBP1, TTLL5, TTTY2, UNC93A, USP22, VAPB,
VHL, WDTC1, WIPI2, WNT6, WSCD2, ZBP1, ZBTB33, ZKSCAN5, ZNF157, ZNF205-AS1, ZNF214, ZNF234, ZNF3, ZNF391, ZNF440, ZNF446, ZNF471, ZNF549, ZNF674, ZNF696, ZNF749, ZNF771, ZPR1P1, ZSWIM8, ZXDB

Down-regulated or lower (300):
PFN1, CFAP70, SMC4, CABP5, SRP72, COPS3, DDX51, ATP2C1, CWF19L1, KIF18B, AMELY, DTL, APBA1, DKFZP434A062, CINP, ATXN8OS, CHERP, EFR3B, NOCT, DRAP1, WAPL, CHRNA10, DCTN3, TGFA, BNIP1,
LTK, YWHAH-AS1, SAMD4B, TBCD, ADAM20, AGFG2, TBX4, EXOG, PTPRJ, TIMM17A, FXN, MSH6, EDEM1, CD80, FOXN1, LONRF3, DR1, ZBTB7C, OR1F1, SLC75A1, FH, CHAT, CENPM, PSMC3IP, EPS15L1,
ZNF550, LLGL1, PDE11A, CACTIN, LRRC37BP1, SLC14A2, OR7C2, TBC1D30, RBM12, FRMD8, TAS2R4, EMC9, CANT1, GJD2, KRT37, CKAP5, MTOR, TMCO1, CASR, NPY6RP, MCM5, NUDT21, CDC45, DUS2, GJA9,
GCNT4, KIF4A, DENND2D, RFC3, RFC1, MRM1, PSMB1, SYNCRIP, CD4, GOSR2, KCNA2, MPL, RUNX2, NCKIPSD, NUP188, SNRPD1, NCAPH, PHF2, LGALS13, PCNA, MXD3, PSG11, CCND3, PPIL2, NUP88,
CHAF1B, ASF1B, ANP32CP, NCAPH2, MRPL19, IGHG1, HERC3, CDC25A, GRM2, LOC100131825, ATG10, KIF20B, MRPS14, CRHR2, ART4, GTSE1, KMT2D, TOMM70, IKZF4, INCENP, PDE6G, GJB3, CRADD, SYK, SPINT3,
CHAF1A, LILRA1, TROAP, FOXE3, CCNB2, SMIM8, ATAD5, WDR76, MCM6, MAP3K19, RNF40, EXOSC2, SCNN1G, CST8, TIMELESS, FAF2, FGF6, ZNF839, ARFRP1, POP4, RPS18, BUB1, LILRB1, KIR3DX1, HFE,
LINC00652, WBP11, HS3ST3B1, TFDP3, EYA3, SLC17A1, BIRC5, MTO1, UMPS, SART3, TEX13B, RDH8, AP4S1, ARR3, RRM1, LY6G5C, CDC5L, TOP3A, FANCA, KIF2C, OR2S2, PTTG3P, TBX19, HROB, PRIM1,
COX10, GPR12, CLOCK, GLRX3, RARB, CAMK2A, LOC730227, EEF1G, E2F1, YY2, SLC4A5, CYLD, RAD51, RASSF8, BAIAP2L2, PRAMEF11, SP2, TRIP11, CEP41, DHFR, CCKAR, AURKA, DAZAP1, TRADD, CDC73,
PA2G4, TMLHE, TBX5, DCHS2, NTN1, CDCA3, SLC11A1, CDC6, MS4A5, OR1F2P, DSCC1, TACC3, CDC7, CA5A, FEN1, LOC100131510, CRYGA, NDUFA9, GFRA3, TMPO, KCNB2, DNAJC9, DCAF15, IBA57, FERRY3,
ABCB11, KCNC3, MCM3, GNAI3, PPP2R5A, PFKFB1, CXCR1, COQ3, GALNT3, GABRQ, TULP1, PAX5, OR1A1, GINS2, HJURP, SDC1, TMEM209, PAF1, TNFSF12, FSTL4, IPO9, TPI1, AIRE, CPVL, DDX19A,
URB1, GPR173, MC2R, TINF2, DDX11, CCNJ, ARK2N, KNTC1, GINS3, NEUROD4, UGGT1, C2CD5, STRN3, MAGOH2P, MCPH1, GAPDH, MAN1A2, MAP3K4, GJB4, CDCA8, ARHGAP33, RHO, KIFC1, CNGB3, CHRNB3,
DONSON, FAM20B, MPP3, NUP160, IL23A, CDC25C, NUP155, PTPN1, GSN-AS1, MAP3K10, CEACAM3, ANKLE2, LENEP, HUS1, EWSR1, DGCR5, ZCCHC4, TRPV5, NRL, MTNR1B, OR52A1, RPLP0, MKI67, TOX4, DDAH1
